# BRD-K05197617_-666_A375_6.0_h_10.0_um

Organism: Homo sapiens
Source: Harmonizome dataset LINCS L1000 CMAP Signatures of Differentially Expressed Genes for Small Molecules
Set type: small molecule perturbation
Association: gene-small molecule associations by differential expression of gene following small molecule perturbation
Measurement: gene expression by L1000 assay

Increased expression (26):
- 1060P11.3
- GDF15 (growth differentiation factor 15)
- TESC (tescalcin)
- LOC100505650
- CEMIP2 (cell migration inducing hyaluronidase 2)
- TTC39A (tetratricopeptide repeat domain 39A)
- HERPUD1 (homocysteine inducible ER protein with ubiquitin like domain 1)
- SLC4A4 (solute carrier family 4 member 4)
- HSPA5 (heat shock protein family A (Hsp70) member 5)
- PDIA6 (protein disulfide isomerase family A member 6)
- XBP1 (X-box binding protein 1)
- TMX4 (thioredoxin related transmembrane protein 4)
- TNFAIP6 (TNF alpha induced protein 6)
- RCAN1 (regulator of calcineurin 1)
- PLAT (plasminogen activator, tissue type)
- HSP90B1 (heat shock protein 90 beta family member 1)
- DHRS2 (dehydrogenase/reductase 2)
- PDIA3 (protein disulfide isomerase family A member 3)
- ADGRG6 (adhesion G protein-coupled receptor G6)
- CHIC2 (cysteine rich hydrophobic domain 2)
- SDF2L1 (stromal cell derived factor 2 like 1)
- GLRX (glutaredoxin)
- MAP7 (microtubule associated protein 7)
- SQSTM1 (sequestosome 1)
- TUBA1A (tubulin alpha 1a)
- WIPI1 (WD repeat domain, phosphoinositide interacting 1)

Decreased expression (21):
CERS6, COLEC12, DNTTIP2, DUSP6, EIF1AX, FOLR1, IKZF1, KLF4, MOB1A, NELL2, PODXL, RRP8, S100A8, SDC2, SINHCAF, SLC7A8, SRGN, TXNIP, VSNL1, XIST, ZNF586
